Gene list: Retinoic acid_NCI-H23
Species: Homo sapiens
Database: Harmonizome dataset Tahoe Therapeutics Tahoe 100M Perturbation Atlas
Description: Retinoic acid perturbation in NCI-H23 cell line (Tahoe Therapeutics)
Set type: drug perturbation
Association: gene-drug perturbation associations by differential expression of gene following drug perturbation
Measurement: gene expression by RNA-seq

Increased expression (100):
GRAMD1B, AKAP12, ITPR2, PDE4D, ERRFI1, IMMP2L, THSD4, KPNA4, YBX3, PDE10A, SYNE2, HSP90AB1, IGF1R, MCL1, DOCK5, OSMR, SEMA3C, RAD51B, PHLDB2, CDK17, CSGALNACT1, TPM3, SMURF2, RIMS2, EML4,
TM4SF1, EXOC4, FMNL2, WWOX, ITGA2, ITGB1, ATP11A, HIVEP2, PRKDC, EIF2AK2, TANC2, SLC4A7, TFPI, LATS2, RRM2, IFI6, VCL, SLC2A3, BASP1, TPM4, ELL2, HNRNPA2B1, NR4A3, STAT1, NF1,
HMGA2, TRIP12, PARP14, CALD1, FNDC3B, TXNRD1, HSP90AA1, HERC4, IL6ST, STAT3, YAP1, EXT1, VMP1, PDE4B, ZSWIM6, NLGN1, PTPN12, NCOA7, ASAP1, KTN1, JMJD1C, MYH9, PLSCR1, PDLIM5, SMYD3,
PNPT1, PRKCE, SIPA1L1, RERE, ATP1B3, SNAP25, ERC1, DNAJC5, CCND1, BNIP3L, EIF4G3, BIRC2, DCBLD2, SRGAP1, DDAH1, MACF1, NHS, BMP5, CACNA2D1, BMAL2, STC1, SSH2, ADAR, PITPNC1, HNRNPA1

Decreased expression (100):
- GAPDH (glyceraldehyde-3-phosphate dehydrogenase)
- HSPA5 (heat shock protein family A (Hsp70) member 5)
- SCD (stearoyl-CoA desaturase)
- HSP90B1 (heat shock protein 90 beta family member 1)
- TMSB10 (thymosin beta 10)
- RPL26 (ribosomal protein L26)
- RPS21 (ribosomal protein S21)
- RPL23 (ribosomal protein L23)
- TFPI2 (tissue factor pathway inhibitor 2)
- RPS19 (ribosomal protein S19)
- RPL35A (ribosomal protein L35a)
- GFPT1 (glutamine--fructose-6-phosphate transaminase 1)
- RPL37A (ribosomal protein L37a)
- RPL37 (ribosomal protein L37)
- CANX (calnexin)
- RPS27 (ribosomal protein S27)
- RPS8 (ribosomal protein S8)
- RPL34 (ribosomal protein L34)
- RPLP1 (ribosomal protein lateral stalk subunit P1)
- RPL12 (ribosomal protein L12)
- PTMA (prothymosin alpha)
- RPS3 (ribosomal protein S3)
- EIF1 (eukaryotic translation initiation factor 1)
- TPT1 (tumor protein, translationally-controlled 1)
- GOLGA4 (golgin A4)
- VIM (vimentin)
- COPA (coat protein complex I subunit alpha)
- RPL32 (ribosomal protein L32)
- EEF2 (eukaryotic translation elongation factor 2)
- RPL19 (ribosomal protein L19)
- RPS15 (ribosomal protein S15)
- RPLP2 (ribosomal protein lateral stalk subunit P2)
- GARS1 (glycyl-tRNA synthetase 1)
- NAP1L1 (nucleosome assembly protein 1 like 1)
- RPL5 (ribosomal protein L5)
- KDM3A (lysine demethylase 3A)
- RPS27A (ribosomal protein S27a)
- RPL11 (ribosomal protein L11)
- RPL36 (ribosomal protein L36)
- RPL8 (ribosomal protein L8)
- ZCCHC7 (zinc finger CCHC-type containing 7)
- RPL31 (ribosomal protein L31)
- RPS29 (ribosomal protein S29)
- RPS24 (ribosomal protein S24)
- GOLGB1 (golgin B1)
- ABCA1 (ATP binding cassette subfamily A member 1)
- RPS4X (ribosomal protein S4 X-linked)
- RPS6 (ribosomal protein S6)
- MYL12B (myosin light chain 12B)
- RPS14 (ribosomal protein S14)
- P4HB (prolyl 4-hydroxylase subunit beta)
- PREPL (prolyl endopeptidase like)
- KDM4B (lysine demethylase 4B)
- SRP72 (signal recognition particle 72)
- PDIA4 (protein disulfide isomerase family A member 4)
- RPS25 (ribosomal protein S25)
- TMEM263 (transmembrane protein 263)
- WSB1 (WD repeat and SOCS box containing 1)
- BBX (BBX high mobility group box domain containing)
- COPB2 (coat protein complex I subunit beta 2)
- LMAN1 (lectin, mannose binding 1)
- SHANK2 (SH3 and multiple ankyrin repeat domains 2)
- ACSL3 (acyl-CoA synthetase long chain family member 3)
- KCNMA1 (potassium calcium-activated channel subfamily M alpha 1)
- RPS23 (ribosomal protein S23)
- RPL18 (ribosomal protein L18)
- RPL28 (ribosomal protein L28)
- RPL35 (ribosomal protein L35)
- FTL (ferritin light chain)
- EGR1 (early growth response 1)
- RPL38 (ribosomal protein L38)
- EIF2AK3 (eukaryotic translation initiation factor 2 alpha kinase 3)
- PCLO (piccolo presynaptic cytomatrix protein)
- RPS13 (ribosomal protein S13)
- MON2 (MON2 regulator of endosome-to-Golgi trafficking)
- RACK1 (receptor for activated C kinase 1)
- ZFR (zinc finger RNA binding protein)
- WASF2 (WASP family member 2)
- RPS10 (ribosomal protein S10)
- OGA (O-GlcNAcase)
- ATXN2 (ataxin 2)
- NACA (nascent polypeptide associated complex subunit alpha)
- CALR (calreticulin)
- LRRC23 (leucine rich repeat containing 23)
- KRT18 (keratin 18)
- RAB1A (RAB1A, member RAS oncogene family)
- ACBD3 (acyl-CoA binding domain containing 3)
- RPS17 (ribosomal protein S17)
- H1-0 (H1.0 linker histone)
- RPL36A (ribosomal protein L36a)
- TRPC4AP (transient receptor potential cation channel subfamily C member 4 associated protein)
- SRP54 (signal recognition particle 54)
- RPS20 (ribosomal protein S20)
- UBE2V1 (ubiquitin conjugating enzyme E2 V1)
- RPL27 (ribosomal protein L27)
- FBXO11 (F-box protein 11)
- PPP4R3B (protein phosphatase 4 regulatory subunit 3B)
- RPL9 (ribosomal protein L9)
- HMGA1 (high mobility group AT-hook 1)
- AEBP2 (AE binding protein 2)
